Organism: Mus musculus
Source: Enrichr library HDSigDB Mouse 2021
Set type: gene signatures collected for Huntington's disease research
Resource: https://www.hdinhd.org/

Genes (19):
Cd70, Cpsf4l, Cyb5r3, Dpp3, Fam234a, Fgfbp3, Fxn, Gjc2, Gpr17, Laptm5, Mobp, Mreg, Pcyox1l, Pfkl, Plcl2, Rab31, Rarb, Taf11, Tnc

Gene list: Down-regulated Genes In Cerebellum Of Dox Treated FRDAkd Mice At 12 Wk GSE98790
Study: GSE98790
